Organism: Homo sapiens
Source: Enrichr library LINCS L1000 Chem Pert
Set type: genes differentially expressed after treatment with a drug or compound
Resource: https://clue.io/

Up-regulated or higher (13):
AKT1, APBB2, AQP1, ASMT, ATXN7L1, BCAT1, CASP10, CCDC144A, CDKN2D, CHCHD7, CTBP2, EBNA1BP2, PLS1

Down-regulated or lower (21):
- ACAA2 (acetyl-CoA acyltransferase 2)
- ADAM17 (ADAM metallopeptidase domain 17)
- ARSD (arylsulfatase D)
- BICD2 (BICD cargo adaptor 2)
- CAD (carbamoyl-phosphate synthetase 2, aspartate transcarbamylase, and dihydroorotase)
- CCHCR1 (coiled-coil alpha-helical rod protein 1)
- COPZ1 (coat protein complex I subunit zeta 1)
- DLEC1 (DLEC1 cilia and flagella associated protein)
- HNRNPH2 (heterogeneous nuclear ribonucleoprotein H2)
- IGF1R (insulin like growth factor 1 receptor)
- KBTBD2 (kelch repeat and BTB domain containing 2)
- KLHDC8A (kelch domain containing 8A)
- PGM5 (phosphoglucomutase 5)
- PPP1R14B (protein phosphatase 1 regulatory inhibitor subunit 14B)
- RADX (RPA1 related single stranded DNA binding protein, X-linked)
- TICAM1 (TIR domain containing adaptor molecule 1)
- TM2D3 (TM2 domain containing 3)
- ZNF783 (zinc finger protein 783)
- ZNF787 (zinc finger protein 787)
- ZNHIT3 (zinc finger HIT-type containing 3)
- ZNHIT6 (zinc finger HIT-type containing 6)

Gene list: CPC019 VCAP 24H-BRD-K49553303-10.0
